Organism: Homo sapiens
Source: Harmonizome dataset LINCS L1000 CMAP CRISPR Knockout Consensus Signatures
Set type: gene perturbation
Association: gene-gene associations by differential expression of gene A following perturbation of gene B
Measurement: gene expression by L1000 assay

Increased expression (250):
MMP1 RGS5 BMP4 PRDX2 CD320 TFF3 EEF1A2 FASN BEX1 PTCH1 GNAS GOLGA8A TMSB15A ARHGAP29 LPCAT1 ELAC2 MYH11 OLFM4 SCD HYOU1 HMGCS1 HOXC6 CXCL14 SLIT2 PRPF8
MMP3 MATN2 FGFR1 TFF1 PAFAH1B1 ISL1 ZNF423 ACADVL LGALS1 MSANTD2 GTSE1 SLC35E2B SLC3A1 CASP2 RET SPRY2 ICMT IRAK1 TIMELESS DACH1 FHL1 LAMP5 RABEP2 CXCL6 HNRNPA2B1
PLAT TBC1D16 PRKDC AKAP8 SYNE2 ESPL1 FXYD6 HDAC6 FOXM1 WDR6 SRRT ANXA6 MLEC PLK1 LIG1 ADGRL2 BGN KIF18B NSD2 NACC2 GOLM1 GUSB S100A4 CCNF HNRNPA1
HMG20B FSTL1 FZD2 HNRNPA3 BCHE PLCB3 ZCCHC14 C7 FADS1 GOLGA8H CADPS2 TIMP1 LMNB2 UCKL1 OLFM1 STON1 SHCBP1 CALCA TUBGCP3 CST3 SUCLG2 SMC1A MFAP2 CDH2 ADO
MSX1 HNRNPAB HNRNPM TARDBP MSN TRIP13 HNRNPH1 MTCL1 ARG2 VCL BMP2 ZCCHC24 LRIG1 ISYNA1 SAMD4A REG3A PNISR SCRIB MYH10 SOX11 SHMT1 ATP5F1D FBXO21 LRP4 LGR4
NOTCH2NLA SEMA6A ZNF512B TROAP ATP1A2 PIK3C2B COL4A3 HELLS KAZN CPNE1 KCNJ16 DEFA5 DPY19L1 DHCR24 ADAMTS3 TFDP1 LUC7L3 UBR4 PXDN TXLNA KANK2 PILRB ORC6 ELANE LOC283683
ADGRA3 EIF4H FLNA CLEC11A HAUS7 DNMT1 CENPE PROCR ADCY1 NCAPD3 NCAM1 LSS SFRP1 ESYT1 SMTN CAD TNS1 SCAND1 USP22 KIF23 SDHAP1 MTHFD1 ALDH1A2 SACS CFD
KBTBD11 MSLN CDC25B TMEM255A TUFM SPAG5 SCG5 MPDZ WASF1 SNRNP200 CDC25A SNRNP70 REG1B SNX1 UNC13B IMPDH1 KIF20A MMRN1 SKP2 NKTR SLC75A1 FOXF1 MAZ VPS28 REG1A
DCHS1 NPTX2 AMOTL2 REEP1 FBXO5 PTBP1 CD302 DDAH1 DPT PTPRE CPSF1 PRRC2A ESR1 TCERG1 LRP8 PNN KIF15 CROCCP2 CACNA2D2 SMARCA4 RUSC1 PDZRN4 PFAS NCOA6 GPD1L
DHX30 MGLL FANCI ARGLU1 DNM1 FLOT2 NID1 FUT1 SYNM STUB1 ICE1 MFAP4 CIT NR2F2 TP53 GATA2 EFHD2 LONP1 NEIL3 MTMR11 HNRNPR SNRPA OGN HNRNPD ADGRF5

Decreased expression (249):
CSTA, LTF, KRT14, KRT17, CD59, CD52, PERP, DSP, KYNU, IFI44L, KRT5, IFI27, HSPB1, KRT15, S100A9, S100A2, CXCL10, EVI2A, ATF3, GPRC5A, ALOX5AP, SLPI, CD69, BIRC3, CXCL13,
TACSTD2, KRT7, S100A8, H2AC6, GABRP, IFI44, KRT6A, DEPP1, BCL2A1, TM4SF1, TPD52L1, CD48, TNFAIP3, IFIT1, H1-2, PTP4A1, KRT16, CA12, CAMK2N1, CD9, TMEM14B, CRYAB, RELB, ISG20, KRT23,
CCL20, RGS10, TSC22D1, COG7, FYB1, RTP4, CD86, CMAHP, PTGES, AQP3, SAT1, GALNT1, KRT6B, RNASE6, S100A7, LSP1, CD3D, TNFSF10, CD58, LBH, GLIPR1, IL2RG, CYP1B1, FTH1, LY96,
CYB5R1, LCN2, SSBP2, PITX3, TRIM29, IL1RN, HOPX, HERC6, CLDN8, LPAR6, ABI1, S100P, IKBKE, HPGDS, ZNF277, MAL, CYTIP, IFIH1, CCR7, IRF6, NMD3, SCEL, ETHE1, DEPTOR, GOLT1B,
RGS1, APOC1, LYRM4, F3, TFRC, ALOX5, ADM, MX1, DNAJB9, CD2, IFIT3, COMMD3, NEDD9, RCAN1, RGCC, ADPRM, SOD2, KRT81, CDKN1A, PLBD1, ELF3, UBE2L6, HBD, INHBA, NCF2,
SAMSN1, THBS2, AMIGO2, S100A14, CHPT1, COCH, H2BC12, LXN, FXYD3, HSPA1A, CD55, CLEC5A, C1S, ACP5, SFN, IFI6, KLF6, CST6, LYPD3, H2BC5, HNMT, GSTO1, GPR183, GRB7, EMP1,
NDUFB5, TFDP2, SIK1, GIMAP5, ANXA1, DRC9, ELL2, GPR65, CHMP5, CEL, ACOT13, CLEC7A, ABCG1, TSPAN31, C3, ITK, CCNB1IP1, CRIPT, KCNN4, VAMP8, THBS1, LITAF, DENND1B, RIOK3, H2AC8,
TNFRSF12A, ISG15, CPA3, LMBRD1, SERPINB5, MR1, POLDIP2, MAPK1IP1L, AIF1, BTG3, MMP7, COG5, BAG2, TARBP1, NEU1, APOBEC3G, IL32, PLCB1, SLC38A6, STAM, IL7R, MMP19, FMO4, CTSS, CHI3L2,
MREG, KLHL24, INPP4B, POLR2D, GMFG, MAPK1, RASGRP1, KRT19, OLR1, CREM, SH3BGR, CP, NEK7, FN1, KLF9, PIK3IP1, ARPC5, PHLDA2, SLC15A2, UPK1B, MPHOSPH8, GZMA, MAFF, SELL, CNIH4,
PLSCR1, COX7A2L, PTPN22, ARPP19, SPRR1B, CST7, ARHGAP15, DUSP10, BTK, PSMB9, PDCD10, ERGIC2, UGP2, CSRP3, LAPTM4B, ID3, FGGY, CCDC6, CLEC2B, REEP5, TIPARP, BLVRB, EAPP, RSAD2

Gene list: ALB
albumin. Albumin is a soluble, monomeric protein which comprises about one-half of the blood serum protein. Albumin functions primarily as a carrier protein for steroids, fatty acids, and thyroid hormones and plays a role in stabilizing extracellular fluid volume. Albumin is a globular unglycosylated serum protein of molecular weight 65,000. Albumin is synthesized in the liver as preproalbumin which has an N-terminal peptide that is removed before the nascent protein is released from the rough endoplasmic reticulum. The product, proalbumin, is in turn cleaved in the Golgi vesicles to produce the secreted albumin. [provided by RefSeq, Jul 2008] (NCBI Entrez Gene Database, 213)
Link: https://ncbi.nlm.nih.gov/gene/213
